Gene set: CPC006 HCT116 6H-ag14361-25.0
Species: Homo sapiens
Database: Enrichr library LINCS L1000 Chem Pert
Set type: genes differentially expressed after treatment with a drug or compound
Resource: https://clue.io/

Up-regulated or higher (124):
ACSBG1, ADCK2, ADCY9, ADRA1A, AKTIP, ALG8, AMDHD2, ANKRD26, ARHGAP35, ARL2BP, ATOSB, ATP2B1, ATP2B3, ATP2B4, ATP2C1, ATP6V1C1, BAG3, BAZ2A, BBLN, BCLAF1, BMAL1, BNIP3, BNIP3L, BRD3OS, C1orf56,
CAPG, CDK16, CEBPD, COL4A1, COLGALT2, COPS7B, COPS8, COX7C, CSNK2A1, CTRB2, DDB2, DDX31, DIPK2B, DNAJC24, DNPH1, DPM2, DRD1, DRG1, EDEM3, ENDOU, EPS8, ERP44, ETF1, EZH2, FAM135A,
FAM234B, FDFT1, FZD1, GATA1, GJD2, GNA11, GNG13, GYS1, HLTF, HOXA10, HUNK, HUS1, ID4, IDH3A, IDS, IFT81, IGFBP6, IL22RA1, ITCH, ITGA7, ITGB3, ITGB5, KCNMA1, KIF22, KNOP1,
LAMB4, LDB1, LIG3, LMX1B, LOC100170939, LPCAT4, MFNG, MIS18A, NAV2, NPBWR2, NR0B1, NR0B2, NR1H2, NR2E3, NR2F6, NRSN2, OGDH, OR10J1, P2RY14, PMP22, PMPCA, PNLIPRP2, POLR1HASP, PPP2R5E, PPWD1,
PRNP, PVR, RAC2, RAD51C, RRAGA, RTN3, SEC63, SH3BP5, SHTN1, SMC3, TBC1D1, TDRD3, TGM3, TM9SF1, TMEM63A, ZNF329, ZNF83, ZNF839, ZNRF4, ZP2, ZPBP, ZRSR2, ZSCAN12, ZYX

Down-regulated or lower (105):
- AADAC (arylacetamide deacetylase)
- ABCC2 (ATP binding cassette subfamily C member 2)
- ABCC6 (ATP binding cassette subfamily C member 6)
- ADAMTS2 (ADAM metallopeptidase with thrombospondin type 1 motif 2)
- ALDH18A1 (aldehyde dehydrogenase 18 family member A1)
- ANGPTL2 (angiopoietin like 2)
- ANKRD10 (ankyrin repeat domain 10)
- AP3S2 (adaptor related protein complex 3 subunit sigma 2)
- APBA1 (amyloid beta precursor protein binding family A member 1)
- APEX1 (apurinic/apyrimidinic endodeoxyribonuclease 1)
- APOBEC3G (apolipoprotein B mRNA editing enzyme catalytic subunit 3G)
- AQP8 (aquaporin 8)
- ARID1A (AT-rich interaction domain 1A)
- ARID4B (AT-rich interaction domain 4B)
- ARIH1 (ariadne RBR E3 ubiquitin protein ligase 1)
- ATF6 (activating transcription factor 6)
- ATP6V1D (ATPase H+ transporting V1 subunit D)
- ATP6V1E1 (ATPase H+ transporting V1 subunit E1)
- ATP8B4 (ATPase phospholipid transporting 8B4 (putative))
- AURKA (aurora kinase A)
- BABAM2 (BRISC and BRCA1 A complex member 2)
- BACE2 (beta-secretase 2)
- BSPRY (B-box and SPRY domain containing)
- CD7 (CD7 molecule)
- CEP112 (centrosomal protein 112)
- CHIC2 (cysteine rich hydrophobic domain 2)
- COL10A1 (collagen type X alpha 1 chain)
- COL4A3 (collagen type IV alpha 3 chain)
- CRBN (cereblon)
- CREB3L1 (cAMP responsive element binding protein 3 like 1)
- CSRP1 (cysteine and glycine rich protein 1)
- CTR9 (CTR9 component of Paf1/RNA polymerase II complex)
- CYLD (CYLD lysine 63 deubiquitinase)
- DDX4 (DEAD-box helicase 4)
- DEGS1 (delta 4-desaturase, sphingolipid 1)
- DHRS12 (dehydrogenase/reductase 12)
- DIAPH1 (diaphanous related formin 1)
- DMAC2L (distal membrane arm assembly component 2 like)
- DSG2 (desmoglein 2)
- EDA2R (ectodysplasin A2 receptor)
- EML3 (EMAP like 3)
- FAH (fumarylacetoacetate hydrolase)
- FAM222B (family with sequence similarity 222 member B)
- FBXO9 (F-box protein 9)
- FBXW10B (F-box and WD repeat domain containing 10B)
- FBXW4P1 (F-box and WD repeat domain containing 4 pseudogene 1)
- FKBP4 (FKBP prolyl isomerase 4)
- FNBP1 (formin binding protein 1)
- FOXO4 (forkhead box O4)
- FRAT1 (FRAT regulator of Wnt signaling pathway 1)
- FRAT2 (FRAT regulator of Wnt signaling pathway 2)
- FSHB (follicle stimulating hormone subunit beta)
- GNA11 (G protein subunit alpha 11)
- GPATCH3 (G-patch domain containing 3)
- HNRNPD (heterogeneous nuclear ribonucleoprotein D)
- HNRNPH2 (heterogeneous nuclear ribonucleoprotein H2)
- ICAM3 (intercellular adhesion molecule 3)
- IGHM (immunoglobulin heavy constant mu)
- IL1B (interleukin 1 beta)
- IL6ST (interleukin 6 cytokine family signal transducer)
- INTS9 (integrator complex subunit 9)
- IPO9 (importin 9)
- IQGAP1 (IQ motif containing GTPase activating protein 1)
- IREB2 (iron responsive element binding protein 2)
- KLHL21 (kelch like family member 21)
- KRT10 (keratin 10)
- LAGE3 (L antigen family member 3)
- MPC2 (mitochondrial pyruvate carrier 2)
- NOP16 (NOP16 nucleolar protein)
- NPC1 (NPC intracellular cholesterol transporter 1)
- NPEPL1 (aminopeptidase like 1)
- NQO2 (N-ribosyldihydronicotinamide:quinone dehydrogenase 2)
- NRIP3 (nuclear receptor interacting protein 3)
- NUP62 (nucleoporin 62)
- OXA1L (OXA1L mitochondrial inner membrane insertase)
- OXCT1 (3-oxoacid CoA-transferase 1)
- PHKG2 (phosphorylase kinase catalytic subunit gamma 2)
- PKLR (pyruvate kinase L/R)
- PPP1R14B (protein phosphatase 1 regulatory inhibitor subunit 14B)
- PPP2R5B (protein phosphatase 2 regulatory subunit B'beta)
- PSEN2 (presenilin 2)
- PTK2B (protein tyrosine kinase 2 beta)
- PTMA (prothymosin alpha)
- PTPN13 (protein tyrosine phosphatase non-receptor type 13)
- RALA (RAS like proto-oncogene A)
- REEP4 (receptor accessory protein 4)
- RGS5 (regulator of G protein signaling 5)
- RNH1 (ribonuclease/angiogenin inhibitor 1)
- RPL18 (ribosomal protein L18)
- SATB1 (SATB homeobox 1)
- SFN (stratifin)
- SIGLEC8 (sialic acid binding Ig like lectin 8)
- SKIC2 (SKI2 subunit of superkiller complex)
- SLC3A2 (solute carrier family 3 member 2)
- SOX11 (SRY-box transcription factor 11)
- SPICE1 (spindle and centriole associated protein 1)
- STAT5B (signal transducer and activator of transcription 5B)
- TLCD3A (TLC domain containing 3A)
- TSPAN3 (tetraspanin 3)
- UTP25 (UTP25 small subunit processome component)
- WNT7A (Wnt family member 7A)
- WSB2 (WD repeat and SOCS box containing 2)
- YJU2 (YJU2 splicing factor homolog)
- ZBTB3 (zinc finger and BTB domain containing 3)
- ZNF586 (zinc finger protein 586)
